Gene list: BE-07-IS45_0.1uM
Species: Homo sapiens
Database: Harmonizome dataset NIBR DRUG-seq U2OS MoA Box Gene Expression Profiles
Description: Dose=0.1uM, Antalarmin, CRHR1 antagonist targeting CRHR1 (Novartis, 177990)
Link: https://pubchem.ncbi.nlm.nih.gov/compound/177990
Set type: drug perturbation
Association: gene-drug perturbation associations by differential expression of gene following drug perturbation
Measurement: gene expression by RNA-seq

Increased expression (14):
RPS16, SAA4, VPS4A, TRAP1, PPIH, DAD1, ZNF90, MYL2, KCNT1, RPLP0, MYL6, P2RX4, RPS18, TNNT1
